griseofulvin-2293
Homo sapiens, Harmonizome dataset CMAP Signatures of Differentially Expressed Genes for Small Molecules

Set type: small molecule perturbation
Association: gene-small molecule associations by differential expression of gene following small molecule perturbation
Measurement: gene expression by microarray

Increased expression (99):
CHN2, AIM2, GSTP1, TMEM212, SAMD4A, FBLN1, GSTT4, PDE4D, WDR62, KRT83, ACP3, SHFL, OLAH, TBCD, TEX15, TAGLN3, AP2A2, NPR1, HIVEP3, VIPR1, EN2, CCN3, MAP2K5, RALGPS2, HAAO,
SBNO2, AFDN-DT, CABP2, BTG2, RAD54L2, FCGBP, THTPA, AAGAB, NEAT1, CCL16, C1QB, SKIL, PTGDR2, TNFRSF14, POU4F1, KLHL35, PEAK1, PILRA, TGFB2, AMN, TIMP3, ST20, TBX6, LDB3, NTF3,
SIT1, LAX1, BCAN, ADH7, NME5, EFNB3, NR3C1, CD8A, UBE2NL, SPRY2, RBM19, BCKDHB, PRKCQ, BDKRB2, ODAD2, CCKBR, TPM3, IL1A, ERC1, TBC1D2, BTRC, TTC38, TNFSF18, MAFK, SPTB,
KMT2A, DNAH17, MUC5B, TPSG1, CD300A, PRKG2, IGLJ3, UPK2, UGT8, TSC22D4, MYL4, KREMEN2, IFI35, ICOSLG, LAIR1, DSC2, APOL6, SLC35G2, HRG, CPB1, RBFOX1, FLRT2, RTN2, HDAC7

Decreased expression (95):
- CDK20 (cyclin dependent kinase 20)
- MAPKBP1 (mitogen-activated protein kinase binding protein 1)
- ALG12 (ALG12 alpha-1,6-mannosyltransferase)
- H2BC9 (H2B clustered histone 9)
- SOX12 (SRY-box transcription factor 12)
- SCGB2A2 (secretoglobin family 2A member 2)
- KCNJ3 (potassium inwardly rectifying channel subfamily J member 3)
- PEX12 (peroxisomal biogenesis factor 12)
- RLN2 (relaxin 2)
- FOXI1 (forkhead box I1)
- TRIM44 (TRIM family member 44)
- BCL2L2 (BCL2 like 2)
- RPL36 (ribosomal protein L36)
- LAMB3 (laminin subunit beta 3)
- SLC8B1 (solute carrier family 8 member B1)
- SLC67A1-AS (SLC67A1 antisense RNA)
- KMT5A (lysine methyltransferase 5A)
- FAM114A2 (family with sequence similarity 114 member A2)
- GPATCH3 (G-patch domain containing 3)
- IPO8 (importin 8)
- IREB2 (iron responsive element binding protein 2)
- MGC12488
- RAC3 (Rac family small GTPase 3)
- METTL16 (methyltransferase 16, RNA N6-adenosine)
- KAT2A (lysine acetyltransferase 2A)
- GTF2I (general transcription factor IIi)
- CD83 (CD83 molecule)
- NPM3 (nucleophosmin/nucleoplasmin 3)
- FUZ (fuzzy planar cell polarity protein)
- UBXN6 (UBX domain protein 6)
- OR7E47P (olfactory receptor family 7 subfamily E member 47 pseudogene)
- DCLRE1A (DNA cross-link repair 1A)
- DKFZP586I1420 (uncharacterized protein DKFZp586I1420)
- SLC2A8 (solute carrier family 2 member 8)
- RAB3A (RAB3A, member RAS oncogene family)
- H2BC10 (H2B clustered histone 10)
- LYRM9 (LYR motif containing 9)
- RAD54L (RAD54 like)
- ZNF747 (zinc finger protein 747)
- PIGV (phosphatidylinositol glycan anchor biosynthesis class V)
- GPRASP3 (G protein-coupled receptor associated sorting protein family member 3)
- TBL1XR1 (TBL1X/Y related 1)
- ZNF134 (zinc finger protein 134)
- NRSN2 (neurensin 2)
- PTPRS (protein tyrosine phosphatase receptor type S)
- CCDC9 (coiled-coil domain containing 9)
- RAB5C (RAB5C, member RAS oncogene family)
- RAD51B (RAD51 paralog B)
- LIN7A (lin-7 cell polarity scaffold A)
- CYP26A1 (cytochrome P450 family 26 subfamily A member 1)
- ZNF350 (zinc finger protein 350)
- SCUBE2 (signal peptide, CUB domain and EGF like domain containing 2)
- H4C6 (H4 clustered histone 6)
- LRRC37A2 (leucine rich repeat containing 37 member A2)
- PCDHGB5 (protocadherin gamma subfamily B, 5)
- TTC33 (tetratricopeptide repeat domain 33)
- ITPKB (inositol-trisphosphate 3-kinase B)
- FKBP5 (FKBP prolyl isomerase 5)
- CBX8 (chromobox 8)
- ERN2 (endoplasmic reticulum to nucleus signaling 2)
- FOXD1 (forkhead box D1)
- GNA13 (G protein subunit alpha 13)
- BCL9 (BCL9 transcription coactivator)
- SP1 (Sp1 transcription factor)
- BRIP1 (BRCA1 interacting DNA helicase 1)
- HDAC11 (histone deacetylase 11)
- PLEKHO2 (pleckstrin homology domain containing O2)
- FBXO22 (F-box protein 22)
- ERCC4 (ERCC excision repair 4, endonuclease catalytic subunit)
- TRIM25 (tripartite motif containing 25)
- RNF39 (ring finger protein 39)
- TMEM183A (transmembrane protein 183A)
- ZNF665 (zinc finger protein 665)
- ADGRG2 (adhesion G protein-coupled receptor G2)
- EHMT1 (euchromatic histone lysine methyltransferase 1)
- OSGEPL1 (O-sialoglycoprotein endopeptidase like 1)
- TAF15 (TATA-box binding protein associated factor 15)
- EPHX2 (epoxide hydrolase 2)
- SPACA9 (sperm acrosome associated 9)
- TRMU (tRNA mitochondrial 2-thiouridylase)
- ISOC2 (isochorismatase domain containing 2)
- CIRSR (corepressor of RBPJ and splicing regulator)
- ERF (ETS2 repressor factor)
- DNAJC13 (DnaJ heat shock protein family (Hsp40) member C13)
- ZBED8 (zinc finger BED-type containing 8)
- ALS2CL (ALS2 C-terminal like)
- THOP1 (thimet oligopeptidase 1)
- GABPA (GA binding protein transcription factor subunit alpha)
- SRD5A3 (steroid 5 alpha-reductase 3)
- TFAP4 (transcription factor AP-4)
- CYP1A1 (cytochrome P450 family 1 subfamily A member 1)
- HP1BP3 (heterochromatin protein 1 binding protein 3)
- MCOLN3 (mucolipin TRP cation channel 3)
- IFT22 (intraflagellar transport 22)
- GSTZ1 (glutathione S-transferase zeta 1)
